# BRD-A19633847_PERHEXILINE MALEATE_A375_6.0_h_10.0_um

Organism: Homo sapiens
Source: Harmonizome dataset LINCS L1000 CMAP Signatures of Differentially Expressed Genes for Small Molecules
Set type: small molecule perturbation
Association: gene-small molecule associations by differential expression of gene following small molecule perturbation
Measurement: gene expression by L1000 assay

Increased expression (83):
- 1060P11.3
- ACSL3 (acyl-CoA synthetase long chain family member 3)
- ANK2 (ankyrin 2)
- ARC (activity regulated cytoskeleton associated protein)
- ARHGEF2 (Rho/Rac guanine nucleotide exchange factor 2)
- ASNS (asparagine synthetase (glutamine-hydrolyzing))
- ATF4 (activating transcription factor 4)
- BHLHE40 (basic helix-loop-helix family member e40)
- BRD2 (bromodomain containing 2)
- CCL20 (C-C motif chemokine ligand 20)
- CCNG2 (cyclin G2)
- CCNL1 (cyclin L1)
- CD55 (CD55 molecule (Cromer blood group))
- CDC42BPA (CDC42 binding protein kinase alpha)
- CHD1 (chromodomain helicase DNA binding protein 1)
- CHIC2 (cysteine rich hydrophobic domain 2)
- CXCL8 (C-X-C motif chemokine ligand 8)
- DDIT3 (DNA damage inducible transcript 3)
- DDIT4 (DNA damage inducible transcript 4)
- DNAJB1 (DnaJ heat shock protein family (Hsp40) member B1)
- DNAJB9 (DnaJ heat shock protein family (Hsp40) member B9)
- DNAJC12 (DnaJ heat shock protein family (Hsp40) member C12)
- EGR1 (early growth response 1)
- EGR3 (early growth response 3)
- FOSB (FosB proto-oncogene, AP-1 transcription factor subunit)
- GADD45B (growth arrest and DNA damage inducible beta)
- GEM (GTP binding protein overexpressed in skeletal muscle)
- H2AC6 (H2A clustered histone 6)
- HBP1 (HMG-box transcription factor 1)
- HERPUD1 (homocysteine inducible ER protein with ubiquitin like domain 1)
- HMGCS1 (3-hydroxy-3-methylglutaryl-CoA synthase 1)
- HMOX1 (heme oxygenase 1)
- HSPA6 (heat shock protein family A (Hsp70) member 6)
- ICAM1 (intercellular adhesion molecule 1)
- IDI1 (isopentenyl-diphosphate delta isomerase 1)
- IER2 (immediate early response 2)
- IER3 (immediate early response 3)
- IER5 (immediate early response 5)
- IFRD1 (interferon related developmental regulator 1)
- INSIG1 (insulin induced gene 1)
- JUN (Jun proto-oncogene, AP-1 transcription factor subunit)
- JUNB (JunB proto-oncogene, AP-1 transcription factor subunit)
- JUND (JunD proto-oncogene, AP-1 transcription factor subunit)
- KDM3A (lysine demethylase 3A)
- KDM5B (lysine demethylase 5B)
- KDM6B (lysine demethylase 6B)
- KLF4 (KLF transcription factor 4)
- LDLR (low density lipoprotein receptor)
- MCL1 (MCL1 apoptosis regulator, BCL2 family member)
- MSMO1 (methylsterol monooxygenase 1)
- NEFL (neurofilament light chain)
- NFIL3 (nuclear factor, interleukin 3 regulated)
- NRIP1 (nuclear receptor interacting protein 1)
- PPP1R15A (protein phosphatase 1 regulatory subunit 15A)
- RELB (RELB proto-oncogene, NF-kB subunit)
- RGS16 (regulator of G protein signaling 16)
- RHOB (ras homolog family member B)
- RLF (RLF zinc finger)
- RNMT (RNA guanine-7 methyltransferase)
- RYBP (RING1 and YY1 binding protein)
- SERTAD2 (SERTA domain containing 2)
- SIRT1 (sirtuin 1)
- SLC2A6 (solute carrier family 2 member 6)
- SLC30A1 (solute carrier family 30 member 1)
- SOD2 (superoxide dismutase 2)
- SOX9 (SRY-box transcription factor 9)
- SQLE (squalene epoxidase)
- SRRM2 (serine/arginine repetitive matrix 2)
- TIPARP (TCDD inducible poly(ADP-ribose) polymerase)
- TLE4 (TLE family member 4, transcriptional corepressor)
- TMEM176B (transmembrane protein 176B)
- TNFAIP3 (TNF alpha induced protein 3)
- TRIB3 (tribbles pseudokinase 3)
- TSC22D2 (TSC22 domain family member 2)
- TSC22D3 (TSC22 domain family member 3)
- TXNL4B (thioredoxin like 4B)
- VCAM1 (vascular cell adhesion molecule 1)
- XBP1 (X-box binding protein 1)
- ZC3H12A (zinc finger CCCH-type containing 12A)
- ZFAND5 (zinc finger AN1-type containing 5)
- ZFP36 (ZFP36 zinc finger CCCH-type)
- ZFP36L1 (ZFP36 like 1 zinc finger CCCH-type)
- ZNF24 (zinc finger protein 24)

Decreased expression (22):
B3GNT1, CCND1, CD59, COL4A1, COL4A2, CRIM1, EFEMP1, GAS2L1, GJA1, GPX3, HLA-DPB1, ICMT, LAPTM4B, MXRA7, MYBL2, PEBP1, PLAC8, PRSS23, RBM3, SLC1A1, TPM1, TUBG1
